Gene list: troleandomycin-1965
Species: Homo sapiens
Database: Harmonizome dataset CMAP Signatures of Differentially Expressed Genes for Small Molecules
Set type: small molecule perturbation
Association: gene-small molecule associations by differential expression of gene following small molecule perturbation
Measurement: gene expression by microarray

Increased expression (100):
- AAAS (aladin WD repeat nucleoporin)
- AACS (acetoacetyl-CoA synthetase)
- ABT1 (activator of basal transcription 1)
- ACOT11 (acyl-CoA thioesterase 11)
- ADAM8 (ADAM metallopeptidase domain 8)
- ALMS1 (ALMS1 centrosome and basal body associated protein)
- ARIH2 (ariadne RBR E3 ubiquitin protein ligase 2)
- ARPC4 (actin related protein 2/3 complex subunit 4)
- AXIN1 (axin 1)
- BCOR (BCL6 corepressor)
- BSDC1 (BSD domain containing 1)
- C1QTNF1 (C1q and TNF related 1)
- CALM1 (calmodulin 1)
- CCNJ (cyclin J)
- CCZ1B (CCZ1B vacuolar protein trafficking and biogenesis associated)
- CDC25C (cell division cycle 25C)
- CDS2 (CDP-diacylglycerol synthase 2)
- CHD3 (chromodomain helicase DNA binding protein 3)
- CHMP1A (charged multivesicular body protein 1A)
- CREB3 (cAMP responsive element binding protein 3)
- CRYL1 (crystallin lambda 1)
- DERL2 (derlin 2)
- DNAJC10 (DnaJ heat shock protein family (Hsp40) member C10)
- DNAJC17 (DnaJ heat shock protein family (Hsp40) member C17)
- DUSP2 (dual specificity phosphatase 2)
- DYNC2LI1 (dynein cytoplasmic 2 light intermediate chain 1)
- ELF4 (E74 like ETS transcription factor 4)
- ELK1 (ETS transcription factor ELK1)
- EPB41L2 (erythrocyte membrane protein band 4.1 like 2)
- ERG28 (ergosterol biosynthesis 28 homolog)
- ERP44 (endoplasmic reticulum protein 44)
- FAM53B (family with sequence similarity 53 member B)
- FBXO31 (F-box protein 31)
- FSCN3 (fascin actin-bundling protein 3)
- FZD1 (frizzled class receptor 1)
- GADD45B (growth arrest and DNA damage inducible beta)
- GBA1LP (glucosylceramidase beta 1 like, pseudogene)
- GCFC2 (GC-rich sequence DNA-binding factor 2)
- GNA11 (G protein subunit alpha 11)
- ICA1 (islet cell autoantigen 1)
- KDM4B (lysine demethylase 4B)
- LENEP (lens epithelial protein)
- MAST2 (microtubule associated serine/threonine kinase 2)
- MBOAT7 (membrane bound acylglycerophosphatidylinositol O-acyltransferase MBOAT7)
- MCM3AP (minichromosome maintenance complex component 3 associated protein)
- MECP2 (methyl-CpG binding protein 2)
- MGAM (maltase-glucoamylase)
- MINDY1 (MINDY lysine 48 deubiquitinase 1)
- MTMR2 (myotubularin related protein 2)
- MVK (mevalonate kinase)
- MYL4 (myosin light chain 4)
- MYOF (myoferlin)
- NFE2L3 (NFE2 like bZIP transcription factor 3)
- OGG1 (8-oxoguanine DNA glycosylase)
- OR2S2 (olfactory receptor family 2 subfamily S member 2)
- ORAI2 (ORAI calcium release-activated calcium modulator 2)
- PADI1 (peptidyl arginine deiminase 1)
- PCSK7 (proprotein convertase subtilisin/kexin type 7)
- PI4K2A (phosphatidylinositol 4-kinase type 2 alpha)
- PICK1 (protein interacting with PRKCA 1)
- PIGZ (phosphatidylinositol glycan anchor biosynthesis class Z (Gwada blood group))
- PKNOX1 (PBX/knotted 1 homeobox 1)
- PLCD1 (phospholipase C delta 1)
- PLIN2 (perilipin 2)
- POU5F1B (POU class 5 homeobox 1B)
- PPP4R3A (protein phosphatase 4 regulatory subunit 3A)
- PTGDS (prostaglandin D2 synthase)
- QTRT1 (queuine tRNA-ribosyltransferase catalytic subunit 1)
- RAB2A (RAB2A, member RAS oncogene family)
- RFX7 (regulatory factor X7)
- RGS1 (regulator of G protein signaling 1)
- RHOD (ras homolog family member D)
- RNF103 (ring finger protein 103)
- SBNO1 (strawberry notch homolog 1)
- SIRPA (signal regulatory protein alpha)
- SLC10A3 (solute carrier family 10 member 3)
- SMAD5 (SMAD family member 5)
- SNX11 (sorting nexin 11)
- SRPK2 (SRSF protein kinase 2)
- TECPR2 (tectonin beta-propeller repeat containing 2)
- TELO2 (telomere maintenance 2)
- TMEM134 (transmembrane protein 134)
- TMT1A (thiol methyltransferase 1A)
- TNFSF13 (TNF superfamily member 13)
- TOM1 (target of myb1 membrane trafficking protein)
- TPI1 (triosephosphate isomerase 1)
- TRABD (TraB domain containing)
- TRAF3IP3 (TRAF3 interacting protein 3)
- TRAPPC9 (trafficking protein particle complex subunit 9)
- TRD (T cell receptor delta locus)
- TSR1 (TSR1 ribosome maturation factor)
- USF2 (upstream transcription factor 2, c-fos interacting)
- VAMP4 (vesicle associated membrane protein 4)
- WDR44 (WD repeat domain 44)
- WDR48 (WD repeat domain 48)
- YIPF1 (Yip1 domain family member 1)
- YKT6 (YKT6 vesicular SNARE protein)
- ZFR (zinc finger RNA binding protein)
- ZNF268 (zinc finger protein 268)
- ZNF451 (zinc finger protein 451)

Decreased expression (100):
- OCEL1 (occludin/ELL domain containing 1)
- ZNF12 (zinc finger protein 12)
- MAPKBP1 (mitogen-activated protein kinase binding protein 1)
- PIGK (phosphatidylinositol glycan anchor biosynthesis class K)
- FPGT (fucose-1-phosphate guanylyltransferase)
- TIMM9 (translocase of inner mitochondrial membrane 9)
- DYNLL1 (dynein light chain LC8-type 1)
- ENTREP3 (endosomal transmembrane epsin interactor 3)
- PDSS2 (decaprenyl diphosphate synthase subunit 2)
- TUBA3C (tubulin alpha 3c)
- MYO19 (myosin XIX)
- SPRY1 (sprouty RTK signaling antagonist 1)
- HAGH (hydroxyacylglutathione hydrolase)
- KATNIP (katanin interacting protein)
- GNG10 (G protein subunit gamma 10)
- MAD2L1 (mitotic arrest deficient 2 like 1)
- MRPL11 (mitochondrial ribosomal protein L11)
- DUSP11 (dual specificity phosphatase 11)
- RPAP1 (RNA polymerase II associated protein 1)
- C1orf54 (chromosome 1 open reading frame 54)
- GJD2 (gap junction protein delta 2)
- GTF2IRD1 (GTF2I repeat domain containing 1)
- MXRA8 (matrix remodeling associated 8)
- SS18L1 (SS18L1 subunit of BAF chromatin remodeling complex)
- ACADM (acyl-CoA dehydrogenase medium chain)
- FASTKD5 (FASTK mitochondrial RNA regulator 5)
- UNC13B (unc-13 homolog B)
- PFDN1 (prefoldin subunit 1)
- TCTN2 (tectonic family member 2)
- PPRC1 (PPARG related coactivator 1)
- CARHSP1 (calcium regulated heat stable protein 1)
- ZNF721 (zinc finger protein 721)
- ECM1 (extracellular matrix protein 1)
- TMEM177 (transmembrane protein 177)
- CEP170B (centrosomal protein 170B)
- GATAD2A (GATA zinc finger domain containing 2A)
- RBM4B (RNA binding motif protein 4B)
- PTPN4 (protein tyrosine phosphatase non-receptor type 4)
- KCNK5 (potassium two pore domain channel subfamily K member 5)
- CCNP (cyclin P)
- ACTR8 (actin related protein 8)
- BBC3 (BCL2 binding component 3)
- CRY1 (cryptochrome circadian regulator 1)
- RALA (RAS like proto-oncogene A)
- CHORDC1 (cysteine and histidine rich domain containing 1)
- COMMD10 (COMM domain containing 10)
- CD248 (CD248 molecule)
- ATAD2B (ATPase family AAA domain containing 2B)
- NR1H2 (nuclear receptor subfamily 1 group H member 2)
- RARS1 (arginyl-tRNA synthetase 1)
- DNAJC24 (DnaJ heat shock protein family (Hsp40) member C24)
- ATXN2 (ataxin 2)
- TMEM115 (transmembrane protein 115)
- NR1D2 (nuclear receptor subfamily 1 group D member 2)
- SFMBT1 (Scm like with four mbt domains 1)
- JMJD1C (jumonji domain containing 1C)
- UQCC1 (ubiquinol-cytochrome c reductase complex assembly factor 1)
- ANXA6 (annexin A6)
- AHR (aryl hydrocarbon receptor)
- ZDHHC13 (zDHHC palmitoyltransferase 13)
- FMNL1 (formin like 1)
- BATF3 (basic leucine zipper ATF-like transcription factor 3)
- IRF9 (interferon regulatory factor 9)
- TOM1L1 (target of myb1 like 1 membrane trafficking protein)
- NUBP1 (NUBP iron-sulfur cluster assembly factor 1, cytosolic)
- IKZF5 (IKAROS family zinc finger 5)
- TRMT2B (tRNA methyltransferase 2B)
- PMM1 (phosphomannomutase 1)
- ATAD2 (ATPase family AAA domain containing 2)
- UGGT2 (UDP-glucose glycoprotein glucosyltransferase 2)
- ASCC1 (activating signal cointegrator 1 complex subunit 1)
- PRR11 (proline rich 11)
- SELP (selectin P)
- SETD1B (SET domain containing 1B, histone lysine methyltransferase)
- TTF2 (transcription termination factor 2)
- LMBR1L (limb development membrane protein 1 like)
- PARG (poly(ADP-ribose) glycohydrolase)
- VPS39 (VPS39 subunit of HOPS complex)
- ANKHD1 (ankyrin repeat and KH domain containing 1)
- ATF3 (activating transcription factor 3)
- VPS35L (VPS35 endosomal protein sorting factor like)
- INO80D (INO80 complex subunit D)
- GMPR2 (guanosine monophosphate reductase 2)
- USB1 (U6 snRNA biogenesis phosphodiesterase 1)
- PAFAH1B3 (platelet activating factor acetylhydrolase 1b catalytic subunit 3)
- SREBF1 (sterol regulatory element binding transcription factor 1)
- TOR3A (torsin family 3 member A)
- DEF8 (differentially expressed in FDCP 8 homolog)
- ZKSCAN3 (zinc finger with KRAB and SCAN domains 3)
- ABHD3 (abhydrolase domain containing 3, phospholipase)
- DPH2 (diphthamide biosynthesis 2)
- TPX2 (TPX2 microtubule nucleation factor)
- MLPH (melanophilin)
- STXBP3 (syntaxin binding protein 3)
- TMA16 (translation machinery associated 16 homolog)
- MOCS2 (molybdenum cofactor synthesis 2)
- SARS2 (seryl-tRNA synthetase 2, mitochondrial)
- DGCR11 (DiGeorge syndrome critical region gene 11)
- H1-4 (H1.4 linker histone, cluster member)
- DBF4 (DBF4-CDC7 kinase regulatory subunit)
